Organism: Homo sapiens
Source: Enrichr library LINCS L1000 Chem Pert
Set type: genes differentially expressed after treatment with a drug or compound
Resource: https://clue.io/

Up-regulated or higher (73):
ABHD5, ACAA2, ADCY9, AFF1, AHCYL2, ALPK1, APOBEC3A, APOBEC3B, APOE, ARHGAP19, ASCC1, ATP8B2, ATXN2L, BCKDHB, BCL6, BMAL1, CCDC7, CD55, CDK10, CDKL3, CDO1, CHCHD7, CIB2, COPS8, COPZ1,
CSF2RA, CYP1A2, DOCK6, DPF2, DPT, ECEL1, EI24, EID1, FBXL8, FPGS, HNRNPA3, HSPA1L, IER3IP1, IFNGR1, IFT81, IGF2R, IGFALS, IGSF3, IL16, IREB2, ITGA8, KAZN, KCNQ2, KIF22, LILRB3,
MACO1, MFNG, MRM1, MRPL24, NPAS1, NRXN3, OLFM1, OLFML2B, PATJ, PDGFA, PRDX3, PRPF18, PTGES, PTPRO, RPA1, RREB1, SEC63, TBC1D1, TCF3, TGFB2, TGM2, UGDH, XK

Down-regulated or lower (185):
A1CF, AASS, ABCA5, ABCA6, ACSBG1, ACTG1, ACTL8, ADH5, AICDA, AIPL1, AK2, ALX3, AMDHD2, ANGPTL2, ANKMY1, ANKRA2, ANXA11, ANXA5, APMAP, APOM, AQP1, ARHGAP25, ARHGAP28, ARID5B, ARIH2,
ARL4D, ARRB2, ARSD, ASAH1, ASMTL-AS1, ATP11A, ATP2B3, ATP2C1, ATXN7L1, BCAT2, BCLAF1, BGN, BHMT, BMP7, BNIP3L, BORA, BRF2, BUB1, C11orf71, CACNA1I, CACNB1, CALM1, CALU, CARMIL1, CASP3,
CASP6, CCDC59, CCL5, CCN2, CCND3, CCR2, CCR9, CD84, CDC14B, CDH10, CDK1, CEACAM5, CELF2, CENPC, CEP85, CFLAR, CHD3, CHD4, CHD7, CHI3L1, CHST10, CLEC7A, CNOT4, COIL, COL10A1,
COL9A2, CSH1, CTRL, CTSD, CYLD, CYP2A7, CYP3A43, CYP4A11, DCTD, DDX3X, DDX4, DENND1C, DHPS, DHX34, DMAC2L, DNAL4, DNMBP, DOC2B, DPYSL3, DYNC2LI1, ECI2, EDNRB, EED, EGFR, EIF1B,
EIF2B1, EIF2D, EIF5A, ELAC1, ELF5, EML3, ENPP1, EPB41L2, FAIM, FAM149B1, FBXL12, FDFT1, FGA, FGFR1, FKBP4, FKSG49, FN1, FOXC2, FTCD, GABRB3, GAPVD1, GATA1, GJB1, GNAL, GNPDA1,
GPC4, GTF2E2, GYPA, HAND2, HCG4, HDGFL3, HEBP1, HFE, HOMER2, HOXA2, HSD17B11, ICAM1, IGSF9B, ITGB3BP, JADE2, JMJD6, JPT2, KAT6A, KIF14, KLHL21, KNG1, KPNA6, KXD1, LIPA, LYRM1,
MAP2K5, MAP3K4, MAPKAPK2, MNAT1, NCK2, NNT, NUS1P3, OXA1L, PHGDH, PRCP, PRKCQ, PSMD9, PSPH, PTK2B, RAC2, RAD51C, RALA, RECK, SESN1, SH3BP5, SKIC2, SLC25A14, SMIM2, SMNDC1, SORBS3,
STAT3, STAT5B, TASOR2, TCERG1, TMCO1, TMEM230, TP53BP1, TSKU, TWF2, XPO7

Gene set: CPC020 HA1E 6H-mitoxantrone dihydrochloride-10.0
